Organism: Homo sapiens
Source: Harmonizome dataset CM4AI KOLF21J CRISPRi Gene Perturbation Atlas
Set type: gene perturbation
Association: gene-gene perturbation associations by differential expression of gene A following perturbation of gene B
Measurement: gene expression by RNA-seq

Increased expression (38):
HSP90B1, SYT17, PTGES3L, RNF208, DOK4, CAMK2N2, RLN1, CYP1B1, MYOM1, RAB3A, GALNTL6, ATG13, GFRA1, GLS2, ABHD14B, PABIR1, JHY, CHD7, ZNF485, LTB4R, DLEC1, ALOX12B, PCDH20, FLRT1, DOCK10,
CXCR2, AQP5, DAPK2, TGM6, FZD8, JMJD7, HDAC11, CST6, ULK3, NPIPB2, HSPA5, CEP104, ITPR2

Decreased expression (29):
CDKL1, PIERCE1, ADPRM, KCNC4, TIPARP, GAK, ASB13, EXOSC4, MTUS2, ABHD4, BCLAF3, HEY2, CKMT2, CATSPER2, LRRC14, DLGAP3, PDLIM4, HS3ST2, PACRGL, DMWD, NCEH1, TUBB2A, CBLC, TEAD3, NASP,
PTOV1, C1orf56, OOEP, VCL

Gene set: OSTC
oligosaccharyltransferase complex subunit (non-catalytic).  (NCBI Entrez Gene Database, 58505)
